Gene set: MEOX1
Species: Homo sapiens
Database: Harmonizome dataset CM4AI KOLF21J CRISPRi Gene Perturbation Atlas
Description: mesenchyme homeobox 1. This gene encodes a member of a subfamily of non-clustered, diverged, antennapedia-like homeobox-containing genes. The encoded protein may play a role in the molecular signaling network regulating somite development. Alternatively spliced transcript variants encoding different isoforms have been described. [provided by RefSeq, Jul 2008] (NCBI Entrez Gene Database, 4222)
Set type: gene perturbation
Association: gene-gene perturbation associations by differential expression of gene A following perturbation of gene B
Measurement: gene expression by RNA-seq

Increased expression (238):
OASL, LILRB3, UNC13C, CACNA1F, MLANA, IL1A, EPN3, PF4V1, ALLC, CD8B, CLEC4D, SPATA3, SCIMP, NDRG1, MSX1, CD160, PRSS55, GALNT5, ITGAM, OR52N5, SPMIP9, CTSS, TERB1, PKDCC, HES7,
TREML1, EPPIN, GLUD2, VSX1, BANF2, MGAM2, SLC39A12, TRIM15, CFHR3, LAPTM5, CAMK4, INHBC, OR1I1, PDE6A, MYO16, UCN, IL5RA, LRRIQ4, LRRC10B, GNAT3, XCL1, SLC39A5, BIRC3, AVPR2, CYP4F12,
BSX, TMEM217, UMODL1, CRX, CLEC19A, PTH2, OR10A6, COPZ2, GJB5, HBA1, SHE, LACTBL1, C3orf22, SPMAP2L, GPR35, FMO3, C9orf43, TAF9B, C20orf202, TMPRSS4, PROX2, IMPG2, ZNF705B, MRPS30, PROP1,
ROPN1L, YPEL4, TEX53, PRRT1B, H4C12, ODAPH, PLAAT2, CYBC1, ODAD1, ELFN2, PTH1R, RPL10L, SDR16C5, LRRN4CL, PTP4A1, CKM, CD48, HPR, CCR6, PCDHB11, PRB2, PCDHA7, ELAVL4, FPR2, CACNA1S,
OR2A12, IL5, GDF6, DDTL, SAMD15, OOSP2, IL1RN, C7, PGLYRP1, NR0B1, RUNX3, TPTE, KBTBD13, ERICH6B, AQP7, CRYBB2, ANKRD63, LCN1, RNASE11, HPX, TRADD, CDH19, CLEC4M, C11orf96, CLDN34,
ZMYND15, CIDEA, PMP2, PCDHGB1, CCDC154, BRDT, OXGR1, OPRK1, RGSL1, CYS1, POU2AF1, COX6A2, LY6G6D, RIPK3, GPR142, SERPINB8, FAM151A, MEPE, OR52N2, OR52N4, SLC36A3, ADGRD1, OTOP1, UXS1, KLK3,
KLK2, LRRC15, ARL13A, PI3, CLEC9A, B4GALNT2, PRH2, ITGA8, ASCL2, R3HDML, ZC3H11B, RNF220, FLG2, CHI3L2, SYTL4, TEX35, NEUROD2, NLRP9, LHB, ICAM4, RAB7B, MYOZ2, ASCL5, CHRM1, DDX4,
NMUR2, RXRG, TMEM132C, TBC1D26, C9orf50, LHX6, CCDC87, NPR3, SMCO3, DHRS9, CCDC159, MIEN1, FLT3LG, TRPC6, CASR, PURA, SLC35G2, MGAT4A, RBSN, CRK, CNPY3, LRRD1, TCEA2, NUP155, COPS6,
PHYH, TAF5L, FBXO7, MRPL3, MAFG, DRC2, CXCR4, TMEM74B, KMO, GABRR2, ABHD1, DDX6, UBE2Q2, BCAP31, FAM20A, APCDD1, GADD45GIP1, TMEM59L, ZSCAN22, NUTF2, KEAP1, CDCA7L, PPP1R9B, ZNF112, POM121L2,
FRMD8, SLC25A13, ZNF573, LRP12, ITGA3, AGAP5, DSC3, PRXL2B, EPRS1, NECAP2, SYNE1, COX10, SYT10

Decreased expression (113):
GABBR2, B3GALT6, GJA4, DND1, LYL1, NBPF14, SPDYE17, HMGN4, PCDHGA11, OXER1, LOC124900192, MAGED4, B3GNT8, RMI1, NLRP6, NRGN, CPLX1, TOMM20L, GGTA1, PABPC1L2A, VCX3B, FAM186A, PCBP1, ZNF98, ARHGDIA,
AKAP6, CD1C, PLXDC1, RTL5, PCDHGB2, ARR3, PRH1, PTCH2, PIH1D2, EFCC1, RAD51AP2, DAW1, GET4, ITGAL, DGCR6, SPATA45, C11orf16, PTPN20, GSTM4, SPTBN5, TXLNB, TADA1, CKS1B, PNPLA7, VAPB,
IL1RAPL2, EGLN3, USP6, ASTN2, SYNGAP1, IFT20, TRMT10B, SPG7, ENTREP1, ISOC1, NPIPB11, ZNF750, LOX, LRRC4C, POLR2M, MED13L, SURF2, TMEM17, SELENOP, FTCDNL1, TSNAXIP1, POPDC3, PHACTR1, IRAG1, KNSTRN,
PPIL6, KLHL7, SMYD3, NCR1, CFAP54, ZBTB1, NUP35, ERBIN, SLC22A23, TTC33, ZBTB4, PXK, FBXO28, BCAM, RCHY1, ARC, RGS14, PRKDC, COA3, TIMP1, REL, EIF3I, LSM14B, MAP1LC3A, TRIL,
SHC2, PROKR2, PLAC1, PYDC1, FHL3, NPDC1, TWNK, DSC2, LRRC8D, FAM110A, TTC39A, ZSCAN31, DOK6
